Silodosin_SW 1271
Homo sapiens, Harmonizome dataset Tahoe Therapeutics Tahoe 100M Perturbation Atlas

Silodosin perturbation in SW 1271 cell line (Tahoe Therapeutics)

Set type: drug perturbation
Association: gene-drug perturbation associations by differential expression of gene following drug perturbation
Measurement: gene expression by RNA-seq

Increased expression (100):
- GBE1 (1,4-alpha-glucan branching enzyme 1)
- NUP58 (nucleoporin 58)
- SNX14 (sorting nexin 14)
- APLP2 (amyloid beta precursor like protein 2)
- TOP2A (DNA topoisomerase II alpha)
- SMAP1 (small ArfGAP 1)
- HDGF (heparin binding growth factor)
- CHD1 (chromodomain helicase DNA binding protein 1)
- ARFGEF3 (ARFGEF family member 3)
- GOLGA2 (golgin A2)
- PHF3 (PHD finger protein 3)
- CDC42SE2 (CDC42 small effector 2)
- EEF1G (eukaryotic translation elongation factor 1 gamma)
- BIRC3 (baculoviral IAP repeat containing 3)
- CTNNAL1 (catenin alpha like 1)
- SPAG9 (sperm associated antigen 9)
- CAMTA1 (calmodulin binding transcription activator 1)
- HSP90AB1 (heat shock protein 90 alpha family class B member 1)
- PAN3 (poly(A) specific ribonuclease subunit PAN3)
- BCLAF1 (BCL2 associated transcription factor 1)
- RAB6A (RAB6A, member RAS oncogene family)
- HNRNPU (heterogeneous nuclear ribonucleoprotein U)
- ELF2 (E74 like ETS transcription factor 2)
- CUL3 (cullin 3)
- STAT1 (signal transducer and activator of transcription 1)
- SET (SET nuclear proto-oncogene)
- AGO2 (argonaute RISC catalytic component 2)
- HSP90B1 (heat shock protein 90 beta family member 1)
- CDK19 (cyclin dependent kinase 19)
- PIKFYVE (phosphoinositide kinase, FYVE-type zinc finger containing)
- FAM117B (family with sequence similarity 117 member B)
- RNF145 (ring finger protein 145)
- USP37 (ubiquitin specific peptidase 37)
- HMGB2 (high mobility group box 2)
- RB1CC1 (RB1 inducible coiled-coil 1)
- PCBP2 (poly(rC) binding protein 2)
- BAZ2A (bromodomain adjacent to zinc finger domain 2A)
- APOLD1 (apolipoprotein L domain containing 1)
- SLC2A3 (solute carrier family 2 member 3)
- DGKD (diacylglycerol kinase delta)
- ARID2 (AT-rich interaction domain 2)
- YWHAG (tyrosine 3-monooxygenase/tryptophan 5-monooxygenase activation protein gamma)
- DLGAP5 (DLG associated protein 5)
- MAP2K1 (mitogen-activated protein kinase kinase 1)
- UBQLN1 (ubiquilin 1)
- TFG (trafficking from ER to golgi regulator)
- SEPTIN2 (septin 2)
- ATXN2 (ataxin 2)
- RIMKLB (ribosomal modification protein rimK like family member B)
- CENPF (centromere protein F)
- ARID4A (AT-rich interaction domain 4A)
- MATR3 (matrin 3)
- TPR (translocated promoter region, nuclear basket protein)
- FNBP4 (formin binding protein 4)
- ERBIN (erbb2 interacting protein)
- ZC3H13 (zinc finger CCCH-type containing 13)
- RHEB (Ras homolog, mTORC1 binding)
- MIB1 (MIB E3 ubiquitin protein ligase 1)
- ANLN (anillin, actin binding protein)
- EIF4G2 (eukaryotic translation initiation factor 4 gamma 2)
- CLTC (clathrin heavy chain)
- CKAP2 (cytoskeleton associated protein 2)
- LRRFIP2 (LRR binding FLII interacting protein 2)
- WAC (WW domain containing adaptor with coiled-coil)
- DHX9 (DExH-box helicase 9)
- NR6A1 (nuclear receptor subfamily 6 group A member 1)
- XPO1 (exportin 1)
- TBK1 (TANK binding kinase 1)
- PEAK1 (pseudopodium enriched atypical kinase 1)
- TRA2B (transformer 2 beta homolog)
- HNRNPA2B1 (heterogeneous nuclear ribonucleoprotein A2/B1)
- SRPK1 (SRSF protein kinase 1)
- FBXW7 (F-box and WD repeat domain containing 7)
- TWSG1 (twisted gastrulation BMP signaling modulator 1)
- CCT5 (chaperonin containing TCP1 subunit 5)
- PTBP2 (polypyrimidine tract binding protein 2)
- TBC1D5 (TBC1 domain family member 5)
- UBE2G1 (ubiquitin conjugating enzyme E2 G1)
- RACGAP1 (Rac GTPase activating protein 1)
- DNMT1 (DNA methyltransferase 1)
- CCNB1 (cyclin B1)
- NSUN2 (NOP2/Sun RNA methyltransferase 2)
- MSN (moesin)
- TOP2B (DNA topoisomerase II beta)
- TXNRD1 (thioredoxin reductase 1)
- PRRC1 (proline rich coiled-coil 1)
- DPY19L1 (dpy-19 like C-mannosyltransferase 1)
- ATP6V1A (ATPase H+ transporting V1 subunit A)
- GSPT1 (G1 to S phase transition 1)
- RALGAPA1 (Ral GTPase activating protein catalytic subunit alpha 1)
- SRSF11 (serine and arginine rich splicing factor 11)
- JMJD1C (jumonji domain containing 1C)
- CALU (calumenin)
- ARHGAP21 (Rho GTPase activating protein 21)
- SEC13 (SEC13 homolog, nuclear pore and COPII component)
- UBE2D3 (ubiquitin conjugating enzyme E2 D3)
- ARL15 (ARF like GTPase 15)
- NDC80 (NDC80 kinetochore complex component)
- FBXO11 (F-box protein 11)
- ANAPC10 (anaphase promoting complex subunit 10)

Decreased expression (100):
GAPDH VIM TMSB10 PHLDB2 IGFBP3 FNDC3B PKM CD44 IMMP2L LOC112694756 TPT1 RPLP1 SAMD4A PALM2AKAP2 ELL2 SERPINE2 MT2A HMGA2 OSMR ZSWIM6 ACTG1 AKAP12 SEMA4B RPS25 RPL23
ATM THSD4 AHNAK SLC38A2 CRIM1 ANXA2 SRGAP1 RPL35A PTMA TM4SF1 RPS8 RPS6 FTH1 BIRC6 GNAS DST IER3 MAP3K20 CD55 BASP1 RORA RNF213 DOCK4 NEDD4L ERC2
RBMS1 PHF14 DLGAP4 ABL2 MAPKAP1 NFAT5 FUS SH3KBP1 BPTF EXT1 LDHA UBE2H AK1 ZBTB38 EEF2 TPM4 TRIP12 HERC4 HDAC9 ANKHD1 TAF1D SEMA3C ZBTB20 NEDD4 RPLP2
ANGPTL4 VCL MBNL1 HIPK2 NAV3 SMYD3 DENND5B FRMD6 ETS1 GNB1 PABPC1 UBB WWTR1 BCAS3 INTS6 NDRG1 SCAPER ATP2B1 ENO2 PLOD2 RAI14 SMURF2 TANC2 ASH1L NUMB
